Organism: Homo sapiens
Source: CM4AI KOLF21J CRISPRi Gene Perturbation Atlas, Harmonizome

Up-regulated genes (186):
ABCC9, ACY3, ADAM2, ALLC, AMBP, AMIGO3, ARGFX, ARHGEF37, ATP13A4, AZGP1, C11orf16, C16orf78, C1orf105, C22orf31, C6, C6orf163, CCDC154, CCDC158, CCL5, CD79A, CDC25A, CER1, CFAP45, CFAP47, CGB7,
CIMIP2C, CKM, CLEC18C, CLEC19A, CNTN4, CROCC2, CSAG2, CSAG3, CSRP3, CYP2C9, DCP1B, DDC, DGKG, DLG5, EDAR, ELF5, ELK4, F13B, FABP1, FAM135B, FAM90A11, FBXO47, FCHO2, FGF23, FLRT3,
FOLR1, FTO, GABRA6, GATA1, GDF9, GFI1B, GGA3, GJA4, GJB5, GJC2, GLB1L3, GLUD2, GPR12, GPRC5A, GRIA2, GUCY1A1, H1-8, H2BC3, H4C9, HAPLN2, HHATL, HLF, HMX1, HNF1A, HNF4G,
HSD17B13, IGSF5, IL5RA, INHBB, JCHAIN, KCNA6, KCNK3, KCNS2, LAPTM5, LCT, LSMEM1, MAGEF1, MAPK9, MED31, MEIOSIN, MGST2, MMP13, MMP20, MORN5, MPL, MPP4, MRGPRX3, MS4A15, MTNR1B, MUC17,
MYH6, MYH7B, NAT14, NCR2, NDST4, NFILZ, NHLRC1, NR1H2, NUGGC, OC90, OR2I1, OR4D2, OR56A4, OR5V1, OVOL3, PCDHGA4, PDCD1, PGLYRP2, PIK3CB, PLIN1, PMCH, PNLIPRP2, PNMA2, POU3F2, PRB4,
PRF1, PRR20G, PRR22, PSG3, PTGS2, QRFP, RELN, RFX6, RHCG, RP1, S100A1, SEPTIN14, SERINC4, SERPINB8, SERPINC1, SH2D1B, SH2D6, SLA2, SLC13A2, SLC26A1, SLC30A10, SLC35E1, SLC6A2, SLITRK1, SMARCD1,
SMIM45, SNAP47, SOX1, SPATA4, SPTY2D1, SRPX2, SYCE3, TAF7L, TAS2R10, TBC1D10C, TBL1XR1, TEKT2, TERB1, TEX48, TGM6, TGM7, TLX2, TM4SF20, TMDD1, TMPRSS15, TNFRSF6B, TRIB2, TRIM33, TRIM60, TSPAN16,
TTLL8, UGT1A9, UTS2B, VCAM1, WDFY4, ZC2HC1B, ZC3H11B, ZDHHC20, ZNF433, ZNF703, ZSCAN4

Silenced gene: DNAJC25
